Rat femur 10 weeks vs 30 weeks GDS509 aging:260
Rattus norvegicus, Enrichr library Aging Perturbations from GEO

Study: GDS509
Set type: genes differentially expressed between older and younger samples
Resource: http://www.ncbi.nlm.nih.gov/geo/

Up-regulated or higher (236):
Acan, Acp5, Acta1, Acta2, Actb, Actg1, Ahnak, Akr1a1, Akr1b1, Aldh1a1, Alpl, Ampd1, Anapc5, Ankrd1, Anxa2, Anxa5, Apoe, Arsb, Atp1b3, Atp2a1, Atp5mc2, Atp6v1a, Bag6, Bgn, Bin1,
C1qtnf6, C1s, C4b, Calm1, Calr, Calu, Camk2b, Capg, Cavin3, Ccng1, Cd59b, Cd63, Cd9, Cdc42bpb, Cited2, Ckb, Ckm, Clu, Col10a1, Col15a1, Col1a1, Col2a1, Col3a1, Col5a1, Colq,
Comp, Copz2, Coro1b, Cox6a2, Cox8a, Coxfa4, Crispld2, Csrp1, Csrp3, Cstb, Ctsk, Ctsl, Ctss, Cyb5r3, Cyba, Cyc1, Dab2, Dcn, Ddr1, Des, Dlg4, Dmbt1, Dynlrb1, Eef1a2, Eef2,
Eif5b, Emp1, Eno1, Fabp5, Fabp6, Fkbp1a, Flnc, Flot1, Fmod, Fn1, Fos, Fstl1, Ftl1, G6pd, Gaa, Gapdh, Gnas, Gpc1, Gpx1, Gpx3, Grina, Grn, Gstm2, Gstp1, Gyg1,
H19, HBA1, Hbb-b1, Hdlbp, Hsp90ab1, Hspa8, Hspb1, Hyal2, Ifitm3, Igf2r, Insig1, Itga1, Kcnj11, Klf6, Klf9, Lgals1, Lgals3, Lgals3bp, Litaf, Lmna, LOC100361879, LOC100363434, Rps24l7, Zfp106, LOC688090,
Rpl32l3, Cox6b1, Lox, Loxl1, Lxn, Mfge8, Mgst2, Mmp14, Mmp2, Mmp9, Mrpl45, mt-Atp6, mt-Co1, mt-Co3, mt-Cytb, mt-Nd1, mt-Nd4, mt-Nd5, Mt3, Myadm, Mybpc2, Mybph, Myh3, Myh4, Myl12a,
Myl9, Natd1, Nckap1, Ndufa3, Ndufab1, Ndufb2, Ndufb8, Ndufv3, Nek7, Nfix, Nme2, Nucb1, P4ha1, Nupr1, Pcolce, Pdia3, Pdia6, Pdlim3, Pdyn, Pea15, Pgam1, Pgm1, Pmepa1, Postn, Ppib,
Prm3, Psmb2, Psmb6, Psmb8, Psmd11, Ptms, Ptp4a2, Rab12, Rara, Rpl12l2, Rhob, Rpl10, Rpl31, Rpl35, Rplp0, Rps18, Rps2, Rps24, Rps27l, Rps4x, Rrad, RT1-Cl, RT1-Da, S100a10, S100a4,
Scarb1, Scd, Sdc3, Serping1, Serpinh1, Slc25a4, Slc25a5, Slc3a2, Sncg, Sparcl1, Srebf1, Sult5a1, Taf6, Tagln, Tecr, Tgfb1, Tgfb3, Thbs4, Timp1, Timp2, Tmem214, Tmem255b, Tmsb4x, Tpm1, Tpm2,
Tpst2, Tspan3, Tuba1a, Txnip, Ube2j2, Ugt1a7c, Unc5b, Use1, Vim, Wfdc1, Zfp580

Down-regulated or lower (364):
Snrnp70, Rap1b, Ppp1cb, Rab5b, Id3, Lgals9, Cpa3, Sec61b, Ptn, Glul, Ndufb11, Npm1, Mgp, Mcpt8l2, Ndufa9, Ppia, Cltc, Klhl41, Erp29, Rps15a, H2az1, Rpl27, Ywhah, Rpl18a, Mmp13,
Atp6v0c, Ckmt2, Ratnp-3b, RT1-Ba, Pfn1, Lcp2, Arpc5l, Ddx3x, Atp6ap1, H2AFX, Eef1a1, Ldha, Nme1, Hnrnpf, Chordc1, Itgb1, Mcm6, Calm2, Hmgb1, Aqp1, Cfd, Srsf2, Copz1, Rbm25, Np4,
Tfrc, Myh2, Emb, Rps17, Mllt10, Mcpt8l3, Nup210, Srsf11, Ppp1cc, Minpp1, Man2b1, Hadhb, Hnrnpk, Srsf5, Rpl17-ps1, Myl3, Cyb5a, Rps8, Atp5f1e, Capza1, Cd81, Stmp1, Naca, Akap8, Rpl17,
Cd36l1, Rpl39, Top2a, Tpt1, Arf5, Hnrnpa1, Arf4, Map1lc3a, Iglc1, Smarcd2, Rpl24, Btg1, Hp, Prmt1, Bloc1s2, Ddx46, Mcm7, Celf1, Atp5pb, Myl2, Tuba1c, Cxcr4, Ndufb9, Ubxn1, Rpl29,
Hmbs, Rps23, Slc25a51, Pnn, Tubb5, Atp5f1a, Polr1d, Ncoa4, Hikeshi, Pik3cd, Fabp4, Rcn3, Asph, Hnrnpa3, Ap2m1, Cycs, Becn1, Zranb2, Adissp, Ibsp, Rpl18, Rps10, LOC361942, Prdx2, Sdc4,
Pvalb, Ak3, Txn2, Rps3a, Tnni2, Rpl36, RT1-Bb, Alox15, Pf4, Mrfap1, mt-Co2, Eloc, Bacc1, Arpc4, Pitpna, Tpsb2, Tuba4a, Urod, Aprt, RT1-A, Cox7a2l, LOC100362049, Stk38, Pabpc4, Prdx3,
Cd37, LOC366772, Gata1, Sdha, Rps9, Bnip3l, Hmgb1-ps33, Igh-6, Plod2, Kif4a, Hspb6, Arf1, Ca3, Mgst1, Tnnt3, Lypd8l1, Ctbp1, Arf6, Taldo1, Defa5, Hnrnpab, Eif4g2, Furin, Itm2b, Snrpel1,
Ndrg2, Rps29, Rab11fip3, Ybx3, Cd82, Sparc, Myh6, Pfkm, LOC100361259, Atp5f1b, Rpl21, Tnn, Rack1, Dmtf1, Lbh, Spp1, Cnbp, Tsc22d1, Morf4l2, Cd72, Ndufs6, Ccnd3, Rab10, Ube2i, Cma1,
Ptma, Selenow, Neb, Hnrnpu, Ss18, Idh3g, Pkm, Snrpb, Ndufc2, Atp5pf, Rps3, Hck, Paics, Tbk1, Psap, Rpl19, Tf, S100a8, H1f0, Alad, RT1-CE12, Dut, Cox7a2, Rpl30, Pgam2,
Rpl10a, H2az2, Bglap, Metrnl, Myh7, Rps12, Rpl19l4, Serinc5, Atp2a3, Lum, Ddx39a, Churc1, Pla2g2a, Hbbl1, Dhx9, Tnk2, Hspd1, Ezr, Hmgb2, Prg2, Ubqln1, Cd48, Macroh2a1, Stmn1, Coro1a,
Tpsab1, Gabarapl2, Gng10, Tbce, RT1-CE16, Hagh, S100a9, Cd79b, Stk10, Rpl15, Rpl36al1, Racgap1, Mybpc1, Rps16, Fabp3, LOC683399, B2m, Eef1g, Ndufa5, Ywhaz, LOC100366233, Cat, Mpc1, Ccnl1, Ca2,
Metap2, Tcap, Rps14, Atp5f1c, Cd24, RGD1562409, Selenop, Zfand6, Rps11, Ceacam4, Hbb-b1, Mcpt1, Dgkz, Rpl22, Tuba1b, RT1-Db1, Pttg1, Padi4, Rbm39, Rpl9, Tspan8, Ddx39b, RGD1564318, Psma7, Rsad2,
Ints6l, Matr3, Fau, Rpl4, Dkc1, LOC100362110, Eif3b, Hmgb2l2, Smc4, Gns, Ssr3, Rps6, Cxcl14, Ubb, Sephs2, Hspe1, Rpl37, Sec62, Ppp6c, Eno3, Lyz2, Rhd, Srgn, RT1-A2, Slc25a3,
Hnrnpa2b1, Rpl8, Mtch2, Rps27a, Snd1, Atp5pd, Cox5b, Crp, Cyfip2, Uba52, Ldhb, Ppp2r5a, Pcna, Id2, Myl6b, Map4k1, Pgk1, Alas2, Slc16a1, Tpi1, Col5a2, Ndufb4, Septin5, Syk, Aph1a,
Plk1, Trim8, Dapk2, Akap12, LOC100363671, Lcn2, Gabarap, Col1a2, Rpl41, Eln, Cox8b, Rps21, Hba-a3, Slc4a1
